Organism: Homo sapiens
Source: Enrichr library LINCS L1000 Chem Pert Consensus Sigs
Set type: genes differentially expressed after treatment with a drug or compound
Resource: https://maayanlab.cloud/sigcom-lincs/#/Download

Up-regulated or higher (247):
FABP7, PHACTR1, LAMA4, CYP4B1, RPL35, STEAP1, CLEC11A, STUB1, PPP1R13B, CHST1, PLOD2, IGLL1, EHBP1, GALC, ZIC1, SFTPD, NAP1L1, ARPP21, MAGEA6, GMDS, FAM234B, HLF, COL6A3, DDAH1, JAM3,
BEX1, ZNF91, LTA4H, ROCK2, SMAGP, CCDC85B, UNC13B, SLC5A6, CAMK2N1, EIF3F, SRPX, SLC2A3, AGL, ROBO1, SMYD2, RGS16, COPS7A, DNM1L, LYZ, AFP, DLC1, DCT, ZNF750, NETO2, IL7R,
ZMAT3, SORBS2, SMC6, GNAQ, DUSP1, ACTA1, MCAM, OXA1L, UBE2G2, IGFBP4, CITED2, POSTN, TOR1A, LAMP5, AP1S2, HSD17B11, LY96, NOP2, MYBPC1, TULP4, KCNJ2, ENO2, CHI3L2, STOM, AQP3,
CRYM, CEACAM6, TF, MZB1, PPP1R15A, PLLP, CD19, CRABP2, TESC, PRR7, APOA2, RPIA, RAB14, HRAS, BSPRY, ATP8B1, GJA1, CTR9, RRAS2, FASN, STC2, ADD3, PLK2, PAX5, PLEKHA1,
ADM, TBC1D4, TOMM20, AUTS2, RSL1D1, AK1, CAPN3, ACAA1, TNNC1, CD3D, ALDH3A1, YBX3, GABRP, PKIA, REEP1, DUSP2, FMO2, IMPDH2, IPCEF1, LBH, ICAM2, TMEM268, NR3C1, NDRG2, ERAP2,
KRT15, IFITM2, SIRT3, P2RX5, PLS3, RHOB, MAGEA3, MAP2K6, APOD, EPS8, FCGBP, ST6GALNAC2, GNPTAB, TP63, TCL1A, SPATS2, PALMD, HAUS4, HOXC10, SET, PKIG, KRT13, VAMP1, FBXW2, P3H2,
PEBP1, LCK, DNAJA1, GALNT1, GPX1, POU2AF1, SERPINF1, CXADR, PEG3, CLEC2B, SLPI, C2CD5, FOXG1, SWAP70, RBM34, PCYOX1, MXRA7, CNPY3, CXCL8, SIDT1, PIP, PSIP1, COL1A2, ZAP70, CTSV,
ID1, ITM2A, CD69, RGCC, IKBKE, GNG11, BEX3, JCHAIN, SERPINB2, TTN, ARHGDIB, LTF, KYNU, CADM1, TBX3, LEF1, SKAP2, RCAN1, MAGEA12, ITIH2, TPM2, ATP8A1, SIK1, CACNA2D2, AKAP1,
GPRC5A, LGMN, TARBP1, PGGHG, PEG10, SERBP1, MARCKSL1, TCF7, DUSP22, PRPF4, RRP12, CD74, ID3, JAG2, BCL11A, ALDH5A1, RABGAP1, GGH, CD248, TKT, EIPR1, RPS5, ORM1, LY6D, GATA3,
LRP4, AHSG, CRISP3, RHOBTB3, TYRP1, CD79A, CCNB1IP1, ERP29, NRN1, TAF10, NRIP3, ENC1, RPS9, PTCH1, HS2ST1, AKAP12, PLAC8, DPH5, STC1, MPZL2, TBCD, MLF1

Down-regulated or lower (243):
CETN2, DHRS7, ALG5, ANPEP, RASSF2, UFM1, CPB1, TNFRSF10B, TXNDC9, CCNG2, POP7, CLDN10, REG1A, GATA6, PRRC1, CYP27B1, CASP2, SCRG1, ZEB2, LGR4, SELENOP, GULP1, HMGB3, SAR1B, CYP1B1,
PELI2, COG2, SLC26A3, DLG5, MAMLD1, ISLR, WT1, SLC10A3, PCK1, IFIT2, EGR2, ADA2, RASA4, SPINT1, CALHM2, LRP12, ABCC4, PPA1, EFNB2, MFAP5, CA2, TMEM176B, CYBRD1, ZNF185, MRPL13,
DAPK1, TXNIP, LAMB3, PTPRE, TARP, EGR3, DNAJA3, HEPH, MAFB, NR1H3, CD86, BHLHE41, RAB9A, MS4A4A, KRT18, NPY1R, SLC38A1, CPA3, LUZP1, REG1B, KHDRBS3, VBP1, AKR1C3, NSDHL, CCR1,
SOX9, UNC50, MRPL22, ALOX5, DPP4, PLAU, MMP19, RAMP1, SLC37A4, COL3A1, CDCP1, G0S2, SP2, IRAK1, FOXO1, VPS28, LUM, MERTK, SEMA6A, LGALS3, MXRA5, DPT, CLIC5, MT1G, ASS1,
ADAMTS5, SATB2, SEC24A, GREM1, MT1H, INHBA, CX3CR1, ELF4, GOLT1B, VCAM1, SPON1, MT1E, ZNF217, ADIRF, MS4A6A, IFNGR1, CLIC2, STIP1, NOTCH2, CCND2, TMEM100, E2F2, GOLM1, STON1, CHAC1,
SFRP4, FAXDC2, ATP6AP1, GABARAPL2, CCNB1, ADAMDEC1, NAT1, HMG20B, PRDX2, CRHBP, MT1F, TNS1, SDC4, CYBB, NRBF2, ADO, RTL8C, NLGN4X, ANKRD10, DERL1, CCDC6, IL1R1, SORD, SLC20A1, AHSP,
FIS1, TIMM9, DSP, REG3A, PDZK1, HAUS7, SMG8, GPC4, ECH1, COMP, HNRNPL, ITIH5, CYP3A5, TST, RAI2, RARRES2, GUCY1A1, IGF1, CCL18, TRAPPC3, CDK2AP2, PKD2, MOB4, TMEM70, GSPT2,
LIF, KRT81, TLR4, ITGAV, EPB41L3, CDH2, CLU, COL14A1, HAT1, RIN2, RAP1GAP2, HSPA13, FBXL12, CTBP2, AQP1, FKBP5, PSAT1, TFPI, CSNK1A1, G6PD, EIF1AY, DOK5, LOXL1, ADRA2A, JAM2,
MTM1, CPT1A, RNASE1, TRAPPC4, SFN, ZBTB20, FXYD6, PLA2G2A, MT1M, CHMP2B, PRELP, SST, AREG, XPO7, ASNS, CSTF2T, PTER, E2F3, CSF2RA, TNIP1, FASTKD5, KCNN4, BLVRB, CKS1B, PFKFB3,
ID4, TMEM176A, VAMP8, DEFB1, SLC30A1, PPA2, F13A1, DSE, VCAN, PLXNB2, PDGFC, CNOT4, GALNT3, SPINK2, CDYL, RELB, COL10A1, JAG1

Gene set: A-740003
